Set: BRD-K87931030
Species: Homo sapiens
Database: Harmonizome dataset LINCS L1000 CMAP Chemical Perturbation Consensus Signatures
Set type: small molecule perturbation
Association: gene-small molecule associations by differential expression of gene following small molecule perturbation
Measurement: gene expression by L1000 assay

Increased expression (48):
SYNGR3, H1-6, BCAS1, SLC44A1, AXIN1, ATP5IF1, KIF1A, PLEKHG3, AMPD2, SEC14L5, THEMIS2, SPDEF, MOBP, SIPA1L1, EIF5B, NEDD4L, SLC35E1, MAP9, DCAF10, AMMECR1, ECPAS, PPP2R3A, NEFH, SNX29, BRD4,
PDE6B, NPAS3, MOG, EP300, CDC42, ERBB3, PAICS, CDR1, NECAB2, DSTYK, NIPAL3, NUDCD3, NEURL1, CDK17, COL9A2, CARM1, MAP4K4, LY75, CPOX, TNK1, IFNA6, SIRPG, ZNF710

Decreased expression (36):
- TBP (TATA-box binding protein)
- HS2ST1 (heparan sulfate 2-O-sulfotransferase 1)
- PXMP2 (peroxisomal membrane protein 2)
- RAB4A (RAB4A, member RAS oncogene family)
- RHEBP1 (RHEB pseudogene 1)
- SYNCRIP (synaptotagmin binding cytoplasmic RNA interacting protein)
- ZW10 (zw10 kinetochore protein)
- CD44 (CD44 molecule (IN blood group))
- CUTC (cutC copper transporter)
- IQGAP2 (IQ motif containing GTPase activating protein 2)
- SLC6A20 (solute carrier family 6 member 20)
- EIF2B4 (eukaryotic translation initiation factor 2B subunit delta)
- EPS8 (EGFR pathway substrate 8, signaling adaptor)
- MYO1A (myosin IA)
- PDCD2 (programmed cell death 2)
- RPL37A (ribosomal protein L37a)
- TBCE (tubulin folding cofactor E)
- ACOX2 (acyl-CoA oxidase 2)
- LPAR6 (lysophosphatidic acid receptor 6)
- CASK (calcium/calmodulin dependent serine protein kinase)
- PCDHGA10 (protocadherin gamma subfamily A, 10)
- HTRA1 (HtrA serine peptidase 1)
- SUPT3H (SPT3 homolog, SAGA and STAGA complex component)
- TM4SF20 (transmembrane 4 L six family member 20)
- BCCIP (BRCA2 and CDKN1A interacting protein)
- DMBT1 (deleted in malignant brain tumors 1)
- MFGE8 (milk fat globule EGF and factor V/VIII domain containing)
- CD69 (CD69 molecule)
- ZDHHC6 (zDHHC palmitoyltransferase 6)
- HS3ST3A1 (heparan sulfate-glucosamine 3-sulfotransferase 3A1)
- TMEM243 (transmembrane protein 243)
- MDFIC (MyoD family inhibitor domain containing)
- CASP1 (caspase 1)
- CT62 (cancer/testis associated 62)
- MMP12 (matrix metallopeptidase 12)
- TMEM248 (transmembrane protein 248)
